Gene list: CPC006 RMUGS 6H-chaetocin-0.08
Species: Homo sapiens
Database: Enrichr library LINCS L1000 Chem Pert
Set type: genes differentially expressed after treatment with a drug or compound
Resource: https://clue.io/

Up-regulated or higher (41):
- AASS (aminoadipate-semialdehyde synthase)
- AKAP17A (A-kinase anchoring protein 17A)
- ALDH6A1 (aldehyde dehydrogenase 6 family member A1)
- AMIGO2 (adhesion molecule with Ig like domain 2)
- AMT (aminomethyltransferase)
- AMZ2 (archaelysin family metallopeptidase 2)
- BCL10 (BCL10 immune signaling adaptor)
- BCR (BCR activator of RhoGEF and GTPase)
- BMP2K (BMP2 inducible kinase)
- BSPRY (B-box and SPRY domain containing)
- C2orf68 (chromosome 2 open reading frame 68)
- CCL2 (C-C motif chemokine ligand 2)
- CD46 (CD46 molecule)
- CD69 (CD69 molecule)
- CLDN7 (claudin 7)
- DICER1 (dicer 1, ribonuclease III)
- DTL (denticleless E3 ubiquitin protein ligase adapter)
- EDA (ectodysplasin A)
- EFR3B (EFR3 homolog B)
- ERG (ETS transcription factor ERG)
- GABRP (gamma-aminobutyric acid type A receptor subunit pi)
- HSPH1 (heat shock protein family H (Hsp110) member 1)
- IGHM (immunoglobulin heavy constant mu)
- ITGA2B (integrin subunit alpha 2b)
- KLHL21 (kelch like family member 21)
- KRTAP9-9 (keratin associated protein 9-9)
- LAGE3 (L antigen family member 3)
- MELK (maternal embryonic leucine zipper kinase)
- NREP (neuronal regeneration related protein)
- PDE4DIP (phosphodiesterase 4D interacting protein)
- PHGDH (phosphoglycerate dehydrogenase)
- PTK2B (protein tyrosine kinase 2 beta)
- PTPN6 (protein tyrosine phosphatase non-receptor type 6)
- RARB (retinoic acid receptor beta)
- RETREG2 (reticulophagy regulator family member 2)
- RPL39L (ribosomal protein L39 like)
- RRP1B (ribosomal RNA processing 1B)
- SLC14A2 (solute carrier family 14 member 2)
- STUB1 (STIP1 homology and U-box containing protein 1)
- STX1A (syntaxin 1A)
- ZNF586 (zinc finger protein 586)

Down-regulated or lower (41):
ABCF2 ADARB1 ALOX5AP ARFGAP1 ATP2B3 BMP3 BMP7 CALCRL CARMIL1 CTSE DRD1 EBP EDA2R ELN GFPT1 GGCX GNAS GPD2 HBS1L HSPG2 IFT122 IMPDH1 KRT8P12 LPCAT4 MBD3
NPEPL1 NQO2 PPP1R14B REEP4 RPAIN SUB1 SYDE1 TBC1D1 TCF20 ZNF783 ZNF787 ZNF79 ZNHIT2 ZNHIT6 ZSCAN12 ZYX
